Indoprofen
Homo sapiens, Enrichr library LINCS L1000 Chem Pert Consensus Sigs

Set type: genes differentially expressed after treatment with a drug or compound
Resource: https://maayanlab.cloud/sigcom-lincs/#/Download

Up-regulated or higher (248):
UAP1 ISLR TMEM126B MFAP5 COMMD8 PTS CXCL14 HOXC6 STEAP1 ESR1 SFRP4 LPCAT1 SLIT2 EDN3 SNRPG SPON2 RBP4 TXNDC9 AKAP7 ID4 BAMBI DSP TIMM17A ADAM28 ADAMTS5
ASPN MT1G CDKN1B NPR3 S100A9 SCGB2A1 TFPI TMEM176A PBX1 PSMA6 ADGRG6 NAT1 OXTR MT1HL1 ABCA8 C7 FABP4 CYB5A F2RL1 CLNS1A SSBP2 PPA1 MYL12B MAGEA3 SPP1
GPER1 GABRP HBB MEOX2 PTGIS CST1 ATP5F1C CDKN2A RAB8B SLC30A1 GULP1 SRPX2 ANXA5 HPGD AQP1 OPN3 S100A2 PPIC NLGN4X CDC20 MATN2 CX3CR1 SPON1 S100B LYPLA1
HEY2 DMAC2L COL5A2 MSRA CD320 XPO7 CILP IMPA2 PLAC8 MTRF1 PLCB1 PTX3 CYP11A1 GNLY YWHAE MIA PPIF AMIGO2 TRAPPC13 ASCL1 BOP1 RPS4Y1 OGN G0S2 KRT19
MT1E HOXB2 GPM6B EPCAM TMEM176B DCN MMP16 SLC15A2 DOK5 XYLT1 SCGB2A2 CD59 ABHD6 GMDS NPY1R MME CTSK ANOS1 CCN1 ETNK1 MT1X RPL29 PLS3 MCUB SFRP1
PTN CFI CLEC2B ATG3 SCGB1D2 MAP2K6 RAP1B MAGEA12 LDB2 FMO2 S100P DNALI1 ERBB3 KRT5 HNRNPD ROPN1B GCLM ZNF586 TGFBR3 S100A8 ANPEP PUF60 PLS1 COBL ARPP19
SCP2 AOC1 ADH1B MRPL19 ADGRL2 THBS2 INAVA FDX1 ALDH1A2 ZSCAN18 CHST7 SCRG1 BBOX1 DIRAS3 LRRC17 RSF1 DDX21 LPL MT1H KRT15 MYCBP NSG1 DKK2 VAPA UPK1B
SERPINB5 TFF2 NQO1 ACOT9 GTPBP8 TTYH1 TUSC3 CSTF3 GLDC CTSH SERPINF1 PGAM1 LGR4 NME7 LAMB3 ZNF415 IQGAP2 BIRC2 APOD HS3ST1 GOLT1B TMPRSS3 RCAN1 MX2 DCTN6
TCN1 NUDT6 EIF1AY PEG3 GAS1 ANXA1 KRT7 GMFB PDGFD SELENOP TXNL1 MBP KRT14 SERPINA5 AOX1 DNAJA3 PAK1 E2F2 MT1F MPPED2 PDGFRA PRKD1 STON1 PSMA3 SERPINB4
HNMT SGCB ANXA10 ARPC5 FSTL1 CALCA HOPX CTSE COL11A1 METRN HSP90AA1 GPX7 KRT8 MPC2 GPC4 CD96 PPARG HOXB6 C2CD2 TM4SF4 OLFML3 HAS2 CRYAB

Down-regulated or lower (245):
ABCC4 ACO2 ACSL3 ACTC1 ACTN1 ADCY1 ADGRA3 AKAP8L ALDOC AMPD3 ARL8B ATF3 ATP2A2 ATP8A1 BASP1 BID BIK BIRC3 BLVRB BMP2 BMP4 C1QTNF1 CADM1 CCL20 CCNB2
CCP110 CD27 CD4 CD40 CD44 CDKN1A CDR2L CEBPA CEBPB CELSR1 CEP70 CFB CITED2 CKB CLCA1 CLCA2 CLIP3 COCH COL4A5 COL7A1 CPE CRISP3 CRTC3 CRYM CSGALNACT1
CSRP2 CTSL CXCL1 CXCL13 CXCL2 CYLD CYP51A1 DAAM2 DACH1 DDIT4 DEGS1 DES DHCR24 DHCR7 DKK3 DNAJC6 DRAM1 DUSP1 DVL3 ECM1 EIF3D ELL2 EMC3 ENO2 EPHB2
FABP1 FAM168B FAM171A1 FGFR3 FILIP1L FIS1 FLNA FUCA1 FURIN GADD45A GALC GDF15 GNA11 GNAI1 GNAQ GPNMB GPX4 GRN GSDME GSN HACD1 HMG20B HMGCS1 HSD17B6 HSPB8
IARS2 IDH2 IFI44L IFI6 IGF2BP3 IL24 IL2RG IRS2 ITGA2B ITGB3 JCHAIN JUNB KANK1 KCNK3 KCTD5 KDM3A KLHDC10 KMT2B L1CAM LAMP3 LANCL1 LARP6 LCN2 LEF1 LIMCH1
LSS LTB M6PR MALL MALT1 MAP3K5 MAP7 MAPKAPK5 MEF2C MEIS1 MGAT4B MGLL MICAL2 MN1 MOAP1 MSMB MX1 MYB MYLK MYO1D NBL1 NCF4 NDRG1 NEU1 NFKBIB
NPC2 NPY NSG2 NUPR1 OAS3 P3H2 P4HTM PCLO PCSK6 PDGFC PDZK1IP1 PEX11A PFKL PIEZO1 PIK3R3 PLD3 PLXNB2 POLR2I POMZP3 POU2AF1 PPP1R15A PPP1R3C PRKACB PRUNE2 PSRC1
PTGS2 PTK2 PTPRK QPCT RAB5B RAPGEF5 RELB RFC5 RGS1 RHOBTB3 RND3 RNF167 ROCK2 RRAGD RRS1 SCD SGK1 SIK1 SIRPA SLC16A6 SLC37A4 SLC7A5 SNAP25 SNCA SOD2
SORBS2 SOX9 SPOCK1 SQLE ST13 STAT1 STC1 SULF1 SVIL SYNE1 TAL1 TARP TATDN2 TBC1D9 TBX3 TCEAL9 TDO2 TEX2 TGFA TGFB1 TGFBI TGM2 TLK2 TMEM158 TNFAIP2
TNFAIP3 TPD52 TPSAB1 TPSB2 TRIB3 TSC22D1 TTC3 TUBA4A TUFT1 TUG1 TULP4 UBAP2 UGT2B17 UPF3A WFDC1 ZCCHC14 ZDHHC11 ZKSCAN1 ZNF146 ZSWIM8
